Genes Changed In Endothelial Cells Of zQ175DN Vs WT PMID32681824
Mus musculus, Enrichr library HDSigDB Mouse 2021

Study: PMID:32681824
Set type: gene signatures collected for Huntington's disease research
Resource: https://www.hdinhd.org/

Genes (912):
Anxa3, Cntnap2, Tmed9, Map4, Ddx17, Gnas, Rpl28, Zeb1, Pkm, Mpped2, Cnbp, Nedd9, Map3k20, Wwp1, Myo18a, Cadm2, Ryr3, Magi3, Tmco1, Larp1, mt-Co1, Dusp3, Tamalin, Kctd16, Frmd4a,
Ssbp2, Cbx3, Syt1, Agfg1, Dusp11, Kcnma1, Lcor, Mier1, Tenm4, Ccdc141, Cux1, Rin2, Lrba, Klf7, Wipf1, Phactr4, Adcy9, Ubr1, Tbc1d12, Ryk, Capn2, Calu, Mbp, Irf2bpl, Nxpe2,
Ptprr, Klhl7, Rpl26, Arglu1, Slc2a1, Brd1, Dcun1d2, Socs5, Fry, Picalm, Tecr, Srpk2, Phf14, Mxd4, Anapc1, Gnaq, Bcar3, Tspan13, Actn4, Zbtb7a, Pcdh9, Kcnd2, Baz2b, Psme4, Fam13a,
Lrp1b, Slc1a1, Nhs, Cebpg, G3bp1, Psme1, Ralgapa1, Chgb, Kcnq3, Ccnyl1, Vcf1, Fut8, Cltc, Itpr2, Dlg2, Rps3, Sppl2a, Ppfibp1, Lsamp, Nol11, Tead1, Arpc1a, Cdh8, Stox2, Lrrc7,
Cpsf6, Akap8, Celf2, Insr, St3gal4, Fau, Phf3, Ssh1, Phactr1, Ino80d, Cyrib, Hnrnph3, Ppp1r2, Shank3, Inf2, Kctd3, Tmbim6, Tlk2, Ash1l, Rabep1, St6galnac3, Pde4b, Spidr, Pde10a, Cab39l,
Rapgef4, Ssb, Impact, Zfp2, Arid1b, Cmss1, Srrm2, Psmd8, Golga4, Itpkb, Rps15, Stag2, Slc22a17, Lrfn5, Cep112, Sema6a, Slc30a1, Nkain2, Gbf1, Cdk19, Thoc2l, Med1, Stk3, Hp1bp3, Jmjd1c,
Rab40c, Usp25, Stk10, Ablim2, Rab2a, Prpf8, Nebl, Ece1, Sema6d, Mdn1, Snx3, Setd2, Chordc1, Celf4, Mycbp2, Zmym5, Hnrnpl, Zmynd8, Isyna1, Btbd9, Acvr1, Coro2b, Entpd1, Camk2n1, Zfyve9,
Prpf4b, Evl, Ppm1b, Rhobtb1, Cwc27, Luzp1, Aplp2, Zhx3, Tbc1d5, Abcf1, Rpl6, Rassf8, Dync1li2, Epc1, Hnrnpf, Atp6v0b, Ubr3, Irak1, Pcm1, S100a13, Cttnbp2nl, Ndst3, Ptk2, Prex2, Gatm,
Rims1, Tmtc2, Dip2c, Papola, Cacna1b, Cobll1, Pomp, Tpr, Rock2, Etv6, Pitpnc1, Ctnnb1, Foxn3, Sesn3, Eci3, Ambra1, Kank3, Odf2, Arf1, Rbms1, Efr3b, Zfx, Rhob, Dhx57, Tor1aip1,
Bmpr2, Pak3, Esyt2, Pafah1b1, Dynll1, Csmd1, Lrrc41, Eml6, Prkag2, Kdelr1, Myrip, Usp46, Atp6v1g1, Rps25, Ywhab, Cop1, Rsf1, Robo2, Rcor1, Ophn1, Btaf1, Nsmce2, Chsy3, Fam219b, Tspan9,
Rps16, Kat2b, Mdga2, Ptk2b, Krit1, Prkd1, Mafg, Tjp2, Map2, Gtf2i, Degs1l, Grik2, Ntm, Osbpl1a, Cnot7, Hspa4l, Tek, Itfg1, Tle4, Irf2, Map2k4, Lrrtm4, B4galt1, Slc25a5, Plppr1,
Sparc, Mapk14, Cyb5b, Nme7, Zkscan3, Thsd7a, Prdm5, Cst3, Tmem50a, Scfd1, Podxl, Gabpb1, Slc6a6, Chm, Rsrc1, Macf1, Ptprf, Crebrf, Grid2, Ptpn12, Msl2, Ccdc88a, Slc7a1, Lrmda, Aida,
Ypel2, Afap1l1, Gphn, Wnk1, Slc25a3, Sipa1l3, Zfand3, Cables1, Timp3, Tmem245, Rps6, Ddx5, Sugp2, Srgap3, Mobp, Jund, Dnm3, Golph3, Nrg1, Apoe, Smad1, Cdc42bpb, Ranbp9, Arhgap29, Ablim1,
Ankrd17, Cttnbp2, Cadm1, Tmeff2, Impdh1, Ndufc2, Sgcz, Selenop, Atat1, Slc25a4, Tet2, Tab2, Lrp10, Epb41l2, Farp1, Gpc5, Samtor, Crip2, Fubp1, Apbb2, Zfp36l1, Gsk3a, Slc6a1, Fnbp1l, Arid4b,
Tmsb4x, Hsp90ab1, Camk4, Qtman, Calm1, Gabarapl1, Rab1a, Bdp1, Coxfa4, Dlgap1, Pgam1, Ccnt2, Ube2e2, Ralyl, Phlpp1, Rnf38, Ssrp1, Sec61a2, Plpp6, Mbd5, Rpl35a, Rps23, Prkag1, Ptma, Atf2,
Cdk13, Cnst, Rgs9, Dst, Brd2, Tshz2, Rasal2, Amfr, Ebf1, Cog5, Srek1, Pip5k1a, Mllt3, Fth1, Lbr, Hs2st1, Sar1b, Mtss1, Pds5a, Stard9, Fat3, Bnip3l, Ndrg1, Khdrbs1, Galnt13,
Col4a1, Tsc22d1, Babam2, Rhoa, Mcu, Nfkbia, Niban2, Eif4h, Npepps, Actb, Uchl5, Ctnna1, Arhgap32, Msn, Nras, Dot1l, Nt5c2, Pum1, Rab31, Robo1, Abi2, Cdh10, Bsg, Tox4, Colgalt1,
Erc2, Rab22a, Penk, Kmt2c, Sez6, Camk2d, Hivep2, Il1rapl1, Rps8, Slain1, Srsf5, Negr1, Efna5, Sarnp, Rnpep, Pkp4, Rpsa, Ppard, Ccser2, Phkb, Higd1a, Rps27a, Iqsec2, Rpl27a, Ndufb9,
Pdp1, Mbtd1, Safb2, Brinp1, Garre1, Lsm6, Chst11, Rgcc, Dlgap2, Ppp1r15b, Psen1, Gstm2, Adgrl2, Sntg1, Mgat4c, Ube3a, Ercc6l2, Csde1, Timm9, Grm5, Sema3e, Cul1, Myl12b, Plekha5, Rpl23,
Tbc1d4, Ptprm, Cldn11, Nr6a1, Arl15, Rnf19a, Tnrc6a, Synm, Phip, Ank2, Rad23b, Gmcl1, Kif13a, Nova2, Otud7b, Arl2bp, Cttn, Osbpl9, Pir, Serbp1, Fam117b, Lpgat1, Cacnb2, Ubap2l, Cap1,
Dusp16, Ptpra, Ankrd13a, Sf3b1, Ptprd, B3gat3, Spred2, Lnpep, Mprip, Scaf11, Diaph2, Gnal, Immp2l, Lhfpl3, Akap6, Rbks, Zbtb20, Atox1, Vapb, Mblac2, Sumo2, Skil, Sorbs2, Auts2, Ube2h,
Kirrel3, Gnai2, Trip11, Mcl1, Dcc, Ltbp4, Midn, Ppp1cb, Ccnl2, Nutf2, Mtdh, Rps6ka5, Pigk, Cdc37l1, Ckb, Gcnt2, Crebbp, Aig1, Setd7, Rpl18, Atxn10, Prkce, Kpna1, Ghitm, Flrt2,
Kansl1l, Stag1, mt-Atp6, Ppp1r11, Ttc14, Ak3, Ankrd11, Hspa8, Tsc22d3, Epg5, Vmp1, Rbm6, Csmd3, Akap9, Slx4ip, Cfap36, Erbin, Myo1d, Cpe, Pde4d, Ap3s1, Nemf, Akap12, Kdm6a, Scn4b,
Tax1bp1, Kidins220, Adcy5, Mpc1, Sos2, Tcf12, Aftph, Pnkd, Gpatch2, Myl6, Luc7l2, Psmc3, Tma7, Gucy1a1, Ppp2r5a, Slco1c1, Fermt2, Fbxo11, Sparcl1, Cntn1, Myo10, Stk38, Stxbp6, Fbxl7, Abcg2,
Canx, Dlg1, Rab5c, Hdac9, Mphosph8, Ice1, Rrp1, Spats2, Dock1, Adk, Gria3, Rbm33, Tshz3, Ptprn2, Fli1, Svil, Akap8l, Cdh18, Gpr88, Kat6a, Nav3, Mal, Csmd2, St3gal1, Arhgdia,
Gpatch8, Grid1, Atp6v0a1, Nfia, Akap13, Ncor2, Cdc42ep3, Cope, Gpcpd1, Rybp, Gls, Nfic, Cfdp1, Rps4x, Ndn, Rps5, Ddx50, Birc6, Tnks, Fam20a, St3gal6, Id3, Pbp2, Lifr, Shroom2,
Tspan7, Junb, Lrrc4c, Sorcs1, Med13l, Dclk2, Bcl2, Taf1, Cdk8, Extl3, Clu, Rbm39, Ints8, Atp6v1d, Ppm1l, Rpn1, Wasf2, Ccser1, Cr1l, Ccny, Ift20, Prpf38b, Sorbs1, Chic2, Ccdc91,
Asic2, Tm6sf1, Mipol1, Alcam, B2m, Ubc, Mef2a, Btbd7, Matr3, Pdzd2, Tmem178b, Hlf, Sesn1, Jam2, Golgb1, Dgka, Larp4b, Serf2, Plppr4, Sptan1, Smc6, Rapgef1, Syne2, Phf21a, Dgkb,
Csnk1g3, Plat, Sema7a, Arf5, Rab18, Gnb1, Sox13, Ankrd13c, Ndufa2, Gria2, R3hdm2, Dgkz, Mcmbp, Nrg3, Ttr, Bbs7, Dcaf6, Ifnar2, Usp45, Aco2, Exoc6b, Kcnip4, Tceal9, Cdc42bpa, Tmem158,
Tardbp, Nos1ap, Adgrb3, Nxn, Kcnq1, Alas1, Jun, Selenok, Nufip2, Lpcat3, Arhgap31, Ptprj, Bcl9, Eif4b, Ntrk3, Pbx1, Stim1, Itih5, Ubn1, St6galnac5, Tjp1, Ank3, Cdk14, Bcas3, Enah,
B3galt1, Psap, Rfx3, Ctif, Ube2g1, mt-Co3, Chchd10, Sdf4, Grm3, Vps36, Fbxl17, Lrrk2, Rps10, Dlc1, Epha4, Rbfox1, Camsap2, Plp1, Rtn1, Csad, Sap30bp, Grin2a, Magi2, Csnk1g1, Reep1,
Senp6, Tbc1d23, Thrb, Taf1b, Net1, Cntn5, Pnisr, Trps1, Faf1, Ctnna2, Nol7, Sox5, Nckap1, Klf9, Clasp2, Hdac8, Nbr1, Ndrg4, Rpl3, Clic4, Zfp957, Pcp4l1, Gabpb2, Npas2, Tcf7l2,
Notch1, Ly6e, Samd12, Arhgef3, Rpl34, Usp9x, Prkar2b, Ube2d3, Btrc, Rnf216, Dennd5b, Rpl24, Tbck, Scn2a, Srsf7, Med13, Nlgn1, Agbl4, Gucy1a2, Heatr6, Ier5, Scmh1, Csnk1a1, Eogt, mt-Nd1,
Cox6a1, Lrrn3, Aph1a, Pdlim5, Hnrnpc, Scg5, Plekhh2, Zmynd11, Pias1, Itga6, Zranb2, Kcnq5, Ywhah, Abhd17b, Ddx3x, Mog, Rapgef2, Fbxl3, Eya3, Rasgrp3, Fip1l1, Smarca5, Zdhhc18, Plcg1, Abcb7,
Rgs4, Mpv17l, Ctnnd2, Golga2, Por, Cacna1e, Cdh2, Ptn, Gpd2, Jcad, Fez1, Tmem59, Nrxn3, Snx10, Usp47, Slc4a4, Nav2, Rfx7, Kmt2a, Maoa, Slc30a5, Tia1, Per1, Rev3l, Csgalnact1,
Ube2o, Uqcrq, Susd6, Nalcn, Limch1, Pan3, Ube2m, Vrk3, Pdgfb, mt-Nd2, Ccnt1, Asap1, Frmd5, Mbtps2, Plec, Klhl2, Sirt2, Eef2, Zc3h7a, Erbb4, Phf8, Xkr4, Sh3bp4, Tcerg1, Adipor2,
Cnot2, Ptms, Fryl, Pard3, Ncam1, Mcc, Rab14, Wdpcp, Bclaf3, Pcsk1n, Ywhaz, Fgf14
